Organism: Homo sapiens
Source: Enrichr library RNAseq Automatic GEO Signatures Human
Set type: genes differentially expressed between conditions of a GEO RNA-seq study

Up-regulated or higher (250):
ARRDC4, EIF3J, SPOPL, PLCXD1, PICALM, PRPF6, FKBP1A, CUL4A, PPP3CB, SPATA2L, RHOC, MUL1, ATP6V1D, IER2, ZCCHC24, PPIG, ETFA, TFAP2C, PLEKHA1, MAGEA2B, MDH2, GATA2, RNASEK, ZMAT3, NRBP1,
LRPPRC, SLU7, DICER1, MAGT1, CDC42EP4, USP32, SEC23A, RMDN3, SLC41A3, IDH3B, DAAM1, AKAP1, TMEM54, DHX29, MARCHF7, CAMK2N1, MT-ND4, CCT8, SPRYD3, SF3B1, ACTR3, CAMK2D, CCNT2, SNRPA1, KRT8,
IRF6, DDX3X, VPS26A, H3C6, CKB, FASTK, ADGRB2, KRT18, ZNF622, YY1AP1, GET3, ZCCHC17, SEC22B, PEF1, CCM2, API5, LAPTM5, NUFIP2, YOD1, PRDX5, MRPL10, OGA, KPNA6, EME2, ZNF385A,
PTP4A2, HTT, PSAP, UBE2F, NDUFA13, METRNL, EFNA3, MT-CYB, DAPK3, ALS2, RP11-572P18.1, ATP6V1G1, CERT1, RHOV, YTHDF3, EXOC8, KLHL28, PGAP6, PDCD1, MGAT4B, NEU1, NOP58, GTF3C3, MT-CO1, CSRNP1,
MT-ND6, HEXIM1, SLC35A4, ATP6V1B2, KLHDC10, PTPRU, NBR1, AMACR, H2BC5, TPM3, FABP3, TNFRSF12A, SDHA, TINAGL1, PLA2G2A, ALDOC, FNBP1, UTP3, CDKN1B, TM7SF2, HMOX2, EIF4G2, ATOSB, PIGS, PUM1,
MAFG, TMEM167A, GOLGB1, UBR3, TUT7, PPP1R37, SMIM26, KLHL12, THOC2, TDG, VPS11, ISG15, PEX11B, BIK, SEC62, TRIAP1, TPP1, TECR, MT-ND2, ARHGDIA, PDS5B, ELF3, DDX18, ATP6V0D1, CRIP2,
TXLNA, LSR, USP25, CLIC1, CHORDC1, BSCL2, UQCRC2, H2AC18, CAPN2, PRPF40A, PRDX3, ABCD3, MPP2, TMEM230, HADHB, CDC42, IER5L, GTF2H2, EIF4EBP2, FXR1, TRIM25, KIDINS220, TRAPPC1, MCRIP1, SRP54,
BAHCC1, MTFR1L, PUSL1, COX17, PPP2R5B, PHLDA2, PPP2R1B, MORF4L2, MT-CO2, CDC42BPG, SUPT16H, NDUFB10, CAP1, SBDS, PINK1, CLPX, G3BP2, PDCD4, ALDOA, CLTC, ATP6V1H, HSPA4, JUNB, GMFB, TOMM34,
SBF1, RAB11FIP4, WDR26, CHPF2, GRN, H3C10, SDC3, TMCO1, SHARPIN, STAT1, ATG4B, MRPL23, HNRNPH2, RAB11A, WASF3, DYNC1LI2, GFM2, DNTTIP2, GBA2, ACAP3, COL16A1, ACO2, NOSIP, MT-ND5, ATP5PD,
LRCH4, VPS35L, GGNBP2, HSPA1B, CDC5L, SERINC2, EMC3, BCLAF1, TUSC2, ATP1B3, FAM8A1, NSF, ARF3, MTND2P28, UBE2D3, RPS6KB2, NXN, MRPL41, AAGAB, NKAIN1, NARF, HBP1, ATP6V1E1, FYTTD1, IK

Down-regulated or lower (250):
ULBP1, ZBTB12, AP3S2, SYBU, CTDSP2, DHRS3, ZBED3, CTBP2, SMIM7, SH3PXD2B, FNDC10, NUP62, SLC45A3, KLK2, ARHGAP32, MTCL2, PACSIN2, PSAT1, RCC1, CERK, PFN2, GARS1, S100P, MTHFD2, CTXN1,
ATF4, ERMAP, TNFRSF19, NIBAN1, MICAL2, C11orf24, KLK3, IVD, ST3GAL4, TLCD3A, NBL1, PPIB, LDLRAD3, FOXM1, GLUL, TGM2, PPM1M, PRPF40B, MCM3, DPYSL5, GPT2, MLEC, KCNAB2, DGCR6L, BMP6,
REPS2, SAPCD2, FYCO1, CD151, RNF157, SSR2, KIAA1549, MAP1B, STK40, DDC, STARD10, NABP2, FRY, HERPUD1, MAF, PTMS, PCF11, CDC20, PLPP2, ZNF395, CMBL, ACKR3, ERGIC1, ARID5A, SLC25A23,
NUPR1, HNRNPUL1, FKBP8, MAST2, PHGDH, KIAA1191, PPME1, RFX5, LARP6, SEPTIN3, ATN1, MOCOS, SLC1A4, LPAR3, SLC7A8, RCN1, HES6, SDC1, AADAT, FAM110B, PRAF2, TGOLN2, CBX1, ASIC1, SLC7A5,
SLC6A9, MARVELD1, SHMT2, SMG7, H1-0, KIF3C, CAPN5, NUDT16L2P, EIF4EBP1, SHISA4, BCL9, HM13, RBM24, NKX3-1, RNF187, SLC48A1, GDF11, STMN1, R3HDM2, DCAF8, MEX3A, SMIM10L2A, MYO1D, BTBD2, SYNGR1,
TES, SLC31A1, SEL1L3, MDK, SPATA20, C1orf116, MTHFD1L, MEN1, IRS1, GSR, TRPM4, OLFM2, NCAPD2, HOMER3, TUB, PCCB, SH3BP4, SPON2, ZNF532, RALY, APLP1, SLC41A1, RPL10, RBPMS2, CHRNA7,
C19orf53, PABPC1L, SEPTIN5, ARG2, CHAC1, EGFL7, CARS1, EHD3, FAXDC2, ALDH2, EPHB4, ATF5, PRSS16, TFF3, C2orf72, PTK7, KDELR3, TCF19, PYCR1, DBNDD1, DDIT4, TK2, STC2, SLC7A1, RAB15,
DDAH2, ANKRD13B, CEBPB, TXNDC5, GRB10, TSC22D3, PCYOX1L, BEST1, CDC42EP1, ASNS, NRSN2, MCCC2, LRP3, TRIB3, ANKH, DNAJC22, MANEAL, RPS6KA2, ATP8B2, HMGA1, PAN2, STRADB, SH3KBP1, CDCP1, SCD5,
FXYD3, CHST14, PSPH, ST6GALNAC1, ST3GAL1, FGFRL1, TMEM256-PLSCR3, JDP2, MT2A, CHTF8, SLC4A3, ARPIN-AP3S2, CTH, DEAF1, RBBP9, PCK2, SLC1A5, ABAT, HIP1, SRXN1, GDF15, SFXN2, CCDC97, KCNMA1, FKBP10,
GRIN2C, XBP1, ST6GAL1, TOX3, CASC3, SESN2, CHPF, OAF, C9orf152, LIMCH1, BMP7, PEA15, GRK1, RNF167, RASSF3, C19orf48P, ISG20L2, ALDH1A3, ROBO3, RDH11, ADM2, HINT1, MB, HSD11B2, ARHGAP9

Gene list: Prc2-Independent Ezh2 Rrna Ires-Dependent GSE143975 1
Study: GSE143975
